Cell-essential genes in CAL-27
Homo sapiens, BioGRID ORCS

Genes with a Scaled Bayesian Factor (BF) greater than 0 were identified as fitness genes (hits) for this cell line in this CRISPR screen. The modified BAGEL analysis computed gene-level BFs by the sgRNAs by averaging them instead of summing them. A 5% FDR threshold was used.

Cells: CAL-27 (Tongue Cancer Cell Line)
Setup: Timecourse, 14 Days
Phenotype: cell proliferation
Library: Human CRISPR Library v.1.1 (CRISPRn, knockout, Cas9)
Format: Pool, negative selection
Genes scored: 17995
Analysis: BAGEL
Hit criterion: Score.1 (Bayes Factor) > 0.0
Study: Behan FM (2019), PMID 30971826

Hits (1874):
H3C14 RBBP8 PRAMEF6 H2AB1 USP17L5 FIS1 CPSF1 RPL7A RPL23A IDH3A TCP1 MTREX RACGAP1 TICRR ALG2 MED20 RPS14 RHEB TXNL4B RTCB PMF1 ALG1 CNOT3 IPO13 RRP7A
CIAO3 GTF2E2 PPIL2 SAMM50 RPLP1 RPS28 PPIA TIMM9 TIMM13 HAUS1 SF3B2 STX18 VRK1 ATP6V1C1 SCD TRAPPC1 POP1 VARS1 U2AF1 CDC37 UFD1 XAB2 NAPA POP5 SRSF2
FARSB SNRNP25 MED31 MED4 ADAR EDF1 ISG20L2 PRPF31 HSPA9 HNRNPL ARF4 RPL21 KCMF1 MCM7 NUF2 CCT8 RRN3 EIF3F PDPK1 DHX15 GEMIN8 RPS7 TRNT1 PSMA2 GTF2A2
SDAD1 RBM14 ILF3 LSM7 DCTN6 ANAPC10 ILF2 EIF4A3 DDOST GINS1 SRSF7 CHCHD4 ZPR1 COPS5 ACTR10 CPSF2 RPL13A CDIPT MED11 MDN1 TUBGCP4 UPF2 BRF2 PSMD11 TELO2
TBCB TSLIG1 TSR1 AFG2B DDX47 EIF5A NAA15 IGBP1 SNUPN LTO1 UBTF ATP5F1D LSM2 RPL36A RPL27A MARS1 CCT6A SETD1A PPIAL4G EIF4E PRMT1 POLR3H LRR1 DDX54 DNM2
SF3B6 POLD1 SPCS3 KIF11 RPL8 POLR3A ARIH1 GGPS1 ATP6V1A CIAO2B SLC35B1 SEC61G RPS21 MAD2L2 MFAP1 RPLP0 RPL26 THOC2 DKC1 INTS9 BUB3 NCBP2 TOP3A RPAP1 EIF3I
MCM2 CHAF1B ATP5F1A ESPL1 EEF2 RBBP4 CENPM TIMM10 AURKB PSMG4 UBIAD1 SSU72 GMPPB EIF1 CDK7 EEF1A1 WDR18 TTC27 HEATR1 UXT RPS23 EIF2B5 OGT GINS2 RPS3
LCE1E SMG6 CLP1 XRCC6 PPWD1 GINS4 DDX56 RPL7 ATP6V1B2 RUVBL2 SOD1 PHF5A PHB2 PSMA3 RPS20 SARS1 SACM1L RSL24D1 RRM1 RPSA RPS4X RPS29 RPS19 RPS15 RPS12
RPL5 RPL38 RPL37A RPL34 RPL32 RPL31 RPL30 RPL3 RPL19 RPL18A RPL17 RPL15 RPL13 RPL11 RPA1 RGPD6 RFC5 RCC1 RAN QARS1 PSMD6 PSMB3 PSMA6 PRPF38A PRPF19
PRELID1 PPAN POLR3B POLR2K POLR2B POLR2A POLR1B PMPCB PHB1 NUTF2 NUBP1 NSF NPIPA5 SNU13 NEDD8 NAA50 MED6 MAK16 MAGOH MAD2L1 LSM3 LAS1L IMP3 IARS1 H2BC7
H2BC3 GUK1 GTPBP4 GPN2 RACK1 FAM86B1 ERVW-1 EIF1AX DTYMK DTL DHDDS DDB1 DBR1 DARS1 CPSF3 CDC27 CCT3 BIRC5 BCL2L2-PABPN1 BANF1 ATP6V0C ARL2 ALG1L1P ACTR2 ABCE1
YARS1 WEE1 WDR77 VPS28 VPS25 VCP UBL5 UBE2I UBA52 POLR1F TRIAP1 TOP2A SS18L2 SRSF3 SRP54 SRP19 SNRPG SNRPF SNRPE SNRPD3 SNRPA1 SMU1 SF3B5 SF1 SBDS
PLK1 LONP1 RPL23 KIF23 PSMA5 NOP58 RPL10A RPL12 ABCB7 SMC4 TRMT112 RTF2 CCNK SRCAP ELP6 SUPV3L1 CTCF RSL1D1 SMC3 PLK4 SEC61A1 WDR33 DAD1 FNTB RPS8
PUF60 PCNA PCID2 COPB2 USP39 LSM5 ERCC3 CKAP5 SNRPD1 RPF2 CDC7 NPLOC4 DHPS DYNLRB1 WDR75 NSMCE2 CHMP2A POLR2G INTS11 UTP6 ARPC4 HMGCS1 PSMC3 SF3B4 NIFK
PKMYT1 PRMT5 CHMP6 GSPT1 SRP68 SEC13 ORC6 TONSL NOP16 TRAPPC8 EIF3A PSMA7 MARS2 SLC25A3 RPA3 CSE1L GPN1 ERH ATP6V0D1 EIF6 RPP30 CDK1 NAT10 EIF2B2 TRMT5
MFN2 TAF6 USP5 SLU7 NOP56 COPB1 MAT2A PPP2CA PTDSS1 NELFCD RANGAP1 NEDD1 ELAC2 DDX49 THG1L SCAP RPS18 NCAPG NPAT SUPT4H1 RPL36 RCL1 NARS1 GEMIN2 KIN
CRNKL1 PGGT1B HNRNPK PPIL4 CENPK GNL3 RPS15A PAFAH1B1 NCAPG2 SKIC8 CTDP1 CINP PRPF8 PSMA4 RPP14 POLR2E POLR2F CHMP7 TBCD PCYT1A PRELID3B POLR2C PRPF38B CDC16 GEMIN6
RAC1 RPP38 EFL1 RRS1 RPS11 H2BC15 CAPZB HCFC1 LUC7L3 COPS8 LYRM4 SMC5 ELP1 COPS2 TAF1C TAF1 TOPBP1 COPS4 CCNA2 NCBP1 CENPE METTL16 FNTA KPNB1 CARS1
PDCD11 NSMCE1 PRPF18 TUBG1 TAMM41 ENY2 SNRPB2 CHEK1 ATP5PB EXOSC9 TARS1 SMC1A TARDBP DHX37 KAT8 ELP3 LSM11 GTF2E1 PCBP1 FIP1L1 NRDE2 RBX1 RBMX CWC22 MVD
ANAPC1 INTS2 BNIP1 ATXN10 DNMT1 GEMIN5 TYMS KRTAP5-10 COPZ1 TAF1B NVL INTS4 TRAPPC11 THOC5 NOP10 PPP4C GNL3L MYC MCM6 RRP9 CDK9 ATP5F1C GARS1 ORC4 ALYREF
RPL22 PWP2 PSMA1 INTS6 EFTUD2 TIMM17A METTL14 SPC25 SYMPK CYB5B PES1 AQR MRPL34 SUPT6H NUP155 RBM17 ELOB SUGP1 PSMG2 RPL6 UTP15 HSCB MTPAP ATR MCM5
RAD51 BRIX1 CENPA PNPT1 SEM1 AFG2A PSMC6 IMP4 RFC2 TFIP11 DAP3 RBBP5 FBXO5 DMAP1 PELO TOMM22 ZRSR2 PIK3R4 MCL1 NOPCHAP1 SRBD1 SRSF1 GTF2B WDR43 ATP6V1H
RAE1 GTF3C5 SPC24 NUP85 TBCA SRPRA CDC20 SMC6 ECD PAM16 PDRG1 NOL9 USPL1 TTC1 NAPG DHX9 PSMB4 KARS1 RRP1 LARS1 BUD23 GPKOW EXOSC7 PTPN11 SAE1
BOP1 AIFM1 SNRPD2 RIOK1 ARCN1 POLD2 EIF2S3 EIF3D MYH9 GTF3C1 HAUS4 ATP5MG NAA38 THOC7 HAUS3 RPL28 EXOSC4 DYNC1I2 PRC1 DHFR SMG5 PSMD12 LARS2 WDR70 POLR2L
PNN PNO1 ELP5 FLII MOCS3 WDR3 H3C13 DPY30 ATP6V1F PRPF4 HYPK SF3A3 GRPEL1 MCM3AP CFAP20 TPR NIP7 CSNK1A1 SF3B3 RHOQ RPLP2 NKAP COPS6 RNGTT SPDL1
RPS5 STN1 PSMB2 CENPC PLRG1 COPA ATL2 RPL18 MED12 EIF3B POLRMT XRN2 DDX20 ACTR6 UTP25 DDX21 SNRPB KIF4A ALG11 NRBP1 DDX51 DHX8 TMEM242 RPL14 SNAPC3
LSM4 CDC45 DOHH RPL7L1 EIF2B4 RPA2 URB2 SNW1 VIRMA UPF1 GTF3C4 SNRNP27 BYSL SNF8 ELP4 PREB SUPT16H CDT1 RPL27 TAF1A HAUS7 XRCC5 UBA1 TMEM258 TUBGCP2
VMA22 NSMCE4A BCAS2 RMP64 EPRS1 TLK2 MED30 RPS27A ANAPC5 UTP18 PTPN23 DIMT1 POP4 FCF1 HJURP MRPS5 GEMIN4 NUS1 COG3 TUT1 NRF1 EMC3 NSL1 VPS37A CCDC12
LTV1 BARD1 SASS6 TOP1 MEPCE EEF1G URI1 H3-4 CENPW NELFA KRTAP4-4 PSMB5 METAP1 ARPC2 DUT OSGEP DPH3 MBTPS1 NHP2 H2AC14 PMF1-BGLAP TSR2 MED28 GBF1 DNAAF10
VDAC1 INTS5 GPHRB KDM8 TUBGCP3 NAA20 CDC123 LEMD2 DNAJC11 OPA1 CSNK2B UBE2L3 VCY INCENP EXOSC2 SKP1 PPA1 MRPS22 INTS7 SNRNP70 SSRP1 GRB2 HAUS5 ANAPC2 PSMD2
UTP20 ERCC2 WDHD1 USP10 SNAPC1 CCDC59 IFITM3 AAMP EIF3J PSMB7 NUP160 PDCD7 MRPS21 ANAPC4 GTF3C2 WDR82 NOL7 MYBBP1A AIRIM TXN NOP14 GTF2H2 MED21 POLR3K SHQ1
TIMM23 ELOF1 CCDC86 SPCS2 THOC3 SDE2 ATP6V1E1 PFDN2 UFC1 NELFB RFC4 ATP6AP2 DNAJA3 NUP133 ATP5PD QRSL1 BRD4 HSPA13 AK6 TCOF1 BUD31 DONSON TOMM40 POLR1C COPE
CMPK1 RPS13 NOL10 BCCIP MASTL ARFRP1 RPF1 GPS1 EXOSC8 BRF1 NUBP2 TUBA1B NUDT21 RPL35A HSPA8 DDX18 TRMT6 CTU1 URB1 MAU2 NOP53 BET1 TSG101 EIF2S1 YJU2
NSA2 SF3B1 AFG3L2 SIN3A ACTB PRPF40A ATP1A1 ELP2 SYF2 HAUS6 POLR3C TIMM44 AARS1 PCBP2 YBX1 GEMIN7 INTS3 LSM10 POLR2D MTOR NUP43 RPS24 TRAPPC3 FDX2 RBM25
MTBP RELA PAK1IP1 C19orf53 PHAX CFAP298 CCNH EIF1AD CEBPZ DDX10 SPOUT1 NAE1 RNMT SYS1 GFM1 SARS2 TOMM20 CENPN RAD17 WARS1 NOC4L RBM19 SNRNP200 CUL3 GPHRA
TPX2 NOL6 FARSA TXNL4A RUVBL1 RPS9 PPP1CB GOLGA6A TRAPPC2 NCAPH2 RNF113A RBBP6 UBA2 POLR3F PWP1 ZWINT ACLY PPP2R1A HAPSTR1 NOC2L SF3A2 PSMG3 MRPS33 C12orf75 UBA6
WDR12 UBA3 ATP5PO ZNF407 ALG5 HARS1 NCAPD3 NGDN PDCD6IP CCT2 SMARCA5 ATP2A2 OIP5 PMVK TPRKB RRM2 NOM1 SKA1 RABGGTB CRCP EFR3A CMTR1 TP53RK RMI1 EIF5
MVK HTATSF1 ETF1 MRPS35 CDC6 SNAPC2 POLR3E CSTF3 NLE1 SRP9 PSMD3 DDX41 EXOSC3 PSMD13 ALDOA AP2M1 POLR2I MRPS25 PSMD14 POLR2H NR2C2AP SNAPC5 TAF10 MMS19 POP7
BMS1 RTTN TAF7 LSM6 RNF20 CLNS1A NPM1 RRP15 RPN2 EXOC3 LIN52 MRPL37 THOC1 PSMC2 GATB PFN1 YTHDC1 ATP6V1G1 TMA16 EWSR1 PFDN6 PGM3 RFC3 AHCTF1 CRLS1
MRPS14 MRPL17 ELL MCM10 SSB NUDC URM1 AP2S1 ORC5 GNB1L RIOK2 UBE2C DSN1 TRMT61A AKIRIN2 SCFD1 CCT7 ALG14 NOL12 EXOSC6 H2BC4 H2BC9 SRRT TINF2 RFT1
NSMCE3 CAPRIN1 PPP1R12A BCLAF1 XRN1 RPL4 ZBTB17 ANKLE2 RPP21 ATP6V1D SLC7A6OS YARS2 PIK3C3 CDC5L GTF3A AATF ZCCHC9 TSEN2 CDC73 DYNC1H1 RPL10 DCTN3 POTEI VMA12 CCNC
DR1 TTC4 TEFM TTI2 WDR7 MARCHF5 LCE1A LETM1 TUBA1C CDK11A UBB CAB39 NMD3 PRIM1 ICE1 BUD13 YEATS4 POLR1E POC1A MED27 PFDN5 PSMC1 NFYB KANSL2 CCDC174
CTNNBL1 ABCF1 MCM4 TAFAZZIN GRWD1 TTI1 TIMELESS SF3A1 SFSWAP NUP93 SPRTN TRAIP MAX TUBGCP6 RBMXL1 TANGO6 PSMB1 EIF3CL UBE2M SDHC TFB2M EXOSC5 ATP6AP1 ACTR3 WDR36
SENP6 WTAP GGTLC2 ANLN MRPS34 RAMAC METAP2 MRPL10 VPS53 SFPQ MED22 ZNHIT6 ARGLU1 POTEM MRPS11 HDAC3 RPS6 MRPL46 TWNK TTK GTF2H1 NFYC TRMT10C MPHOSPH10 MCM3
VPS13D GTF2F1 RNPS1 LSG1 EIF2S2 MRPL36 WBP11 MRPL55 RMP24 CHERP RPS10 MED18 RAD51C ELOC CENPI MRPL16 UTP4 RPL35 PRPF6 U2SURP FSAF1 CLSPN ARMC7 SEH1L ORC3
ZNF705D DENR RPS2 NUCLEOLIN HNRNPU SAP30BP EBNA1BP2 BIRC6 RPTOR RPS16 PKM GTF2A1 UBAP1 NARS2 RPUSD4 AARS2 MRPL4 DDX27 NOP9 STIL NDOR1 DHX16 MMS22L PTTG1 INTS12
YKT6 YAE1 NOLC1 MMGT1 DHFR2 DSCR4 HINFP GTF2H2C TEX10 UBE2D3 TFG RINT1 DNLZ GAK H3C15 IPO7 H2BC13 RPL37 MCTS1 EIF2B3 VPS72 RARS1 ZNG1A GNL2 TOE1
YPEL5 NELFE BUB1 RPAP2 MRPL23 RNF103-CHMP3 MRPL9 GINS3 U2AF2 ASH2L DHX36 DCTN5 ZNG1C ADAT3 SMC2 NUP54 GTF2H3 RABGGTA PRDM10 LAGE3 NUP35 HNRNPM GAR1 RNPC3 POMP
TRIM49D1 XPO5 MED14 RPP40 TRRAP GTF3C3 PELP1 TOMM70 SRSF10 SGO1 SMNDC1 RBMX2 GET3 KRR1 MRE11 EIF4G1 SRPRB FAM32A SMS HAUS2 MRPL28 MRPL43 TNPO3 ESS2 USP7
CUL2 SRSF11 POLR2M CCT5 CXXC1 NAA10 SREBF1 HNRNPH1 INTS8 SNRPC KRTAP5-6 ZNF236 EEF1B2 NMT1 KNL1 RPS19BP1 HMGCR TAF12 SMG7 TUBE1 NAA25 FECH DUXA DDX24 PSMD7
ARF1 CHAF1A MTG2 SRFBP1 ZNF207 FKBP1A PABPN1 SSBP1 CDC42 KRTAP9-4 G3BP1 MCRS1 NAA30 NUP98 POLD3 PPP1R10 H2AC20 XAGE3 CEPT1 TFAM TAF2 WDR55 PISD STRAP NUP62
MED17 LUC7L2 BANP MNAT1 DHX38 DCTN2 POTEJ COA5 TRAPPC5 PARL PPP2R3C SMG1 CTU2 EMC7 PSMC4 NUP214 MED24 STARD7 SNRNP35 EGFR RPAP3 MRPL38 CCNB1 TUBGCP5 YIPF5
SPICE1 HMGB1 KRTAP4-11 TIMM8A CEP44 MED9 CIAPIN1 DDX46 H2BC21 EIF3G DEFB103B BOLA3 PABPC1 TBL3 UGP2 ISY1-RAB43 UQCRQ RASA4 NUP205 RBM18 TRIM48 CENPL TBCE MRPS17 CRCT1
IARS2 RPP25L MRPS12 LCE1F TSEN34 CTPS1 SDHD DOLK MRPL3 MBTPS2 CTC1 ADSL NHLRC2 MRPS10 BTAF1 ZNHIT3 CCT4 ASCC3 ALG13 NXT1 COX17 MRPL20 GET1 MRGBP IDI1
H2AC16 STT3A NOL8 FARS2 MRPL27 WDR5 TIMM22 MRPS6 COG1 LIMS4 TERF1 SLC4A7 PPP1R15B H2AC15 MRPL41 SBNO1 TAF3 THAP5 ZNHIT1 TAF8 729574 PSMD4 BNIP3 PNKP CLTC
ZBTB35 TADA2B UTP14A SLBP MRPS26 UROD ZNF335 CFL1 POLE ESF1 CENPT MRPS27 CACTIN TIPARP ECT2 ATP5ME ARPP19 CNOT1 UBE2H EXOC1 MED26 AURKAIP1 PSMD1 GOSR2 POLA1
MRPL44 DNTTIP2 NOB1 VHL HUWE1 DDX39B MRPL14 RIC1 OSTC GPN3 VPS18 TGS1 DDX28 IPO11 MATR3 SKA2 ATP6V0B NRBF2 NUFIP1 TXNRD1 HMGA1 NDUFB3 UBE2V1 DNAJC17 CDC23
POLR1G DPAGT1 TAF13 SNRNP40 CENPH SLC9B1 NOC3L WNK1 PAXBP1 RNF168 SMARCE1 SNAP23 PPP1R7 VMA21 GGTLC1 KRTAP21-1 CHORDC1 CPSF6 ABT1 PRKRIP1 RBM10 SMARCB1 FAAP24 PGS1 CNTNAP3B
NSUN4 NCAPD2 TFDP1 INTS1 UQCRC2 RBSN CEP55 ZNF574 PRAC1 TBC1D3F EP400 DCPS FXN SLC39A7 POM121C SPRR1B WDR25 UFSP2 UTP3 TPI1 COPS3 CDC26 PPP1R2 PPP1R8 NKAPD1
DBF4 WAPL MRPL18 COA7 PTMS HAUS8 CEP85 MRPL11 MPHOSPH6 YJU2B TUBA3D MRPL54 HBS1L MCMBP FAR2 NDC80 OTOP1 H4C11 CEP350 TIMM29 UBE2NL RAD1 MED7 DNAJB6 PRR23D1
COX19 DROSHA KRTAP5-11 ORC1 KRTAP5-3 DHX33 INO80 EIF5AL1 CAMLG LIN9 CDC40 GLMN MRPL19 MRPL21 HSPD1 PLA2G10 IMMP1L H2AC6 FTSJ3 SEC61B TADA3 COG2 NUMA1 KRTAP4-7 ALG8
CHMP5 FNBP4 IER3IP1 MRPS30 POLE2 ZNF143 FMC1-LUC7L2 PKN2 SVBP BACC1 ATP5MGL MRPL48 VTI1B CHMP4B ZC3H13 H2AJ POLR3D NUP107 ZNF431 RBM48 VEZT WAC SNAPC4 PMPCA ZNF830
SOFU1 POLR1D YY1 PDCD5 CSTF1 MED10 RRP36 AQP7 BRD2 NKTR PYURF SRRM1 PITRM1 RNASEK NDUFC2-KCTD14 CMC1 COX20 SUCLA2 RBM42 PGAM4 SURF6 H2BC5 RNF40 WARS2 TM9SF2
YME1L1 MTIF2 SPRR2G LGALS9 KRTAP5-1 USP37 TSEN15 EMC4 RPE NIT2 ZW10 ZBTB12 NUP50 USP8 TBCC TARS2 LSM12 KIAA1143 MRM2 MCPH1 TRNAU1AP HSD17B10 TRUB2 HIGD2A EIF4A1
H2BC11 UQCRB ING3 HYOU1 AGAP6 CWF19L2 MRPS24 CIT KRTAP12-4 KRTAP5-8 OGDH GOLT1B BCL2L1 GPATCH1 PARS2 CCNL1 PPA2 NDUFB9 UBR4 DDX23 GTF2F2 DNAJA1 DCP2 DDX52 BRAP
BCS1L BUB1B H2AZ1 RGPD2 MRPS28 MYL12A ANAPC11 REV3L ATP6V0E1 TAF5 BTBD7 NOSIP POLG KANSL1 SIGLEC11 DAP AK4 CLASRP CCAR1 LCE2D GMPS SRF CIRSR GOT2 TM2D2
POLA2 THAP1 AURKA PTTG2 HNRNPF RPL29 LMO7DN STAG2 SHC1 RLIM YWHAE SLC25A38 MAEA COG6 CRIPTO HSPA5 MRPS16 ZCCHC7 GABPB1 PSMG1 DEXI UFM1 POU2F1 MRPS2 GMNN
ZC3H8 TUBG2 GFER RNF8 PPP1R1A NDC1 TBL1XR1 UTP11 DEFB4A RANBP2 VPS16 MZT1 SEC63 DDX55 HEPN1 EXTL3 GCSH CKS2 UBA5 PPP1R35 DHX30 FUBP1 PYROXD1 EARS2 MRPL30
CEND1 CD3D ACTG1 NUP153 MYBL2 INTS15 TFRC NUTM2F COG7 RPS25 H3C1 MRPL24 CHMP3 PRPF3 LRPPRC ADAT2 UBE2D4 ATP5F1B MRPL49 TFAP4 INTS10 C2orf76 FH SLIRP LIMS3
MRPL50 NFYA MRPL33 MRPL22 RTF1 ARL4A RRP12 DGCR8 TUBB CACYBP PIGC USE1 ATP23 PINX1 ZNF492 NAF1 COQ4 DHRSX TTF1 CRKL FKBPL ISCA2 DMRTB1 NAMPT TRIP13
FCGR1BP KDM1A FAM86C1P DDX5 MIS12 KRTAP4-2 UQCRH BOD1L1 PTP4A1 SUDS3 VDAC2 ILK EIF4E2 CXCL2 ASCC1 PDSS1 IL6ST H2AC17 NUP58 NGRN NBAS HNRNPC SKP2 MIX23 ZNF212
TMEM167A ZNF285 POLR1A BTF3 H2BC8 KRTAP5-5 ZNF486 FDXR TAF1D ISCA1 SNAPIN MRPS23 UQCRC1 SPNS1 BRD7 LDHA CHCHD3 EIF3C ITGA1 COX6B1 AHCY SAP18 SNX5 MRPS18B COX14
MRPL52 SLC35B2 VPS51 RPL36AL FCGR1A ODR4 SRP14 VPS35 CIAO1 RPL26L1 NDUFB6 RAP1B NDUFAB1 CLPB EIF3H CTDNEP1 OXA1L OSBP MIS18A HSF1 PLGLB2 MRPS31 DDA1 ZMAT5 DLST
EGR2 MTFMT PLAC9 KRTAP19-6 TMEM183A NDUFS5 PPP1R14B SNRPA NOP2 UQCRFS1 FAM168A NUP88 ARID2 RRAGA XPO1 NDUFA11 LLPH RALBP1 MRPL32 ALG10 SLC25A33 ACTL6A SCGB1C1 RBM39 RBM28
SPDYE1 ZNF85 WFDC9 SSX2 RAB1B FBL ISY1 SYNCRIP MED8 H2BC6 UFL1 EIF3M PCNT SEC62 LCE2C MGAT1 ADH5 TYRO3 TIPIN IMPDH2 PSMD8 MAD2L1BP ACO2 TOR1AIP2
